Gene list: 5-Fluorouracil_HepG2/C3A
Species: Homo sapiens
Database: Harmonizome dataset Tahoe Therapeutics Tahoe 100M Perturbation Atlas
Description: 5-Fluorouracil perturbation in HepG2/C3A cell line (Tahoe Therapeutics)
Set type: drug perturbation
Association: gene-drug perturbation associations by differential expression of gene following drug perturbation
Measurement: gene expression by RNA-seq

Increased expression (100):
- ERRFI1 (ERBB receptor feedback inhibitor 1)
- SERPINE1 (serpin family E member 1)
- HSP90AB1 (heat shock protein 90 alpha family class B member 1)
- GAPDH (glyceraldehyde-3-phosphate dehydrogenase)
- FNDC3B (fibronectin type III domain containing 3B)
- SERPINA3 (serpin family A member 3)
- P4HA1 (prolyl 4-hydroxylase subunit alpha 1)
- PLOD2 (procollagen-lysine,2-oxoglutarate 5-dioxygenase 2)
- GBE1 (1,4-alpha-glucan branching enzyme 1)
- ITGA2 (integrin subunit alpha 2)
- DSPP (dentin sialophosphoprotein)
- SORL1 (sortilin related receptor 1)
- PABPC1 (poly(A) binding protein cytoplasmic 1)
- APLP2 (amyloid beta precursor like protein 2)
- SAMD4A (sterile alpha motif domain containing 4A)
- RALGAPA2 (Ral GTPase activating protein catalytic subunit alpha 2)
- ITPR2 (inositol 1,4,5-trisphosphate receptor type 2)
- LRRTM4 (leucine rich repeat transmembrane neuronal 4)
- PLCB1 (phospholipase C beta 1)
- SLC2A3 (solute carrier family 2 member 3)
- EIF3A (eukaryotic translation initiation factor 3 subunit A)
- HIVEP2 (HIVEP zinc finger 2)
- RPS3 (ribosomal protein S3)
- ENO1 (enolase 1)
- DSCAM (DS cell adhesion molecule)
- PDGFB (platelet derived growth factor subunit B)
- PLIN2 (perilipin 2)
- GPAM (glycerol-3-phosphate acyltransferase, mitochondrial)
- SPTBN1 (spectrin beta, non-erythrocytic 1)
- LDHA (lactate dehydrogenase A)
- UACA (uveal autoantigen with coiled-coil domains and ankyrin repeats)
- RTN4 (reticulon 4)
- RPL3 (ribosomal protein L3)
- LRBA (LPS responsive beige-like anchor protein)
- ASPH (aspartate beta-hydroxylase)
- CPE (carboxypeptidase E)
- RPL4 (ribosomal protein L4)
- MAML2 (mastermind like transcriptional coactivator 2)
- NOL4L (nucleolar protein 4 like)
- DDIT4 (DNA damage inducible transcript 4)
- MBNL2 (muscleblind like splicing regulator 2)
- JMJD1C (jumonji domain containing 1C)
- PPP2R5E (protein phosphatase 2 regulatory subunit B'epsilon)
- VMP1 (vacuole membrane protein 1)
- FLNB (filamin B)
- SLC6A14 (solute carrier family 6 member 14)
- KDM3A (lysine demethylase 3A)
- ARFGEF3 (ARFGEF family member 3)
- SOS1 (SOS Ras/Rac guanine nucleotide exchange factor 1)
- CCL20 (C-C motif chemokine ligand 20)
- VEGFA (vascular endothelial growth factor A)
- CEMIP2 (cell migration inducing hyaluronidase 2)
- ABCA5 (ATP binding cassette subfamily A member 5)
- UBR2 (ubiquitin protein ligase E3 component n-recognin 2)
- SLC11A2 (solute carrier family 11 member 2)
- SCAF11 (SR-related CTD associated factor 11)
- WAPL (WAPL cohesin release factor)
- PPP1R12A (protein phosphatase 1 regulatory subunit 12A)
- EIF4G1 (eukaryotic translation initiation factor 4 gamma 1)
- PCGF5 (polycomb group ring finger 5)
- NCOR1 (nuclear receptor corepressor 1)
- PCMTD1 (protein-L-isoaspartate (D-aspartate) O-methyltransferase domain containing 1)
- NDRG1 (N-myc downstream regulated 1)
- AFDN (afadin, adherens junction formation factor)
- HERC4 (HECT and RLD domain containing E3 ubiquitin protein ligase 4)
- WWC2 (WW and C2 domain containing 2)
- N4BP2L2 (NEDD4 binding protein 2 like 2)
- EIF4A2 (eukaryotic translation initiation factor 4A2)
- PDIA6 (protein disulfide isomerase family A member 6)
- MICU1 (mitochondrial calcium uptake 1)
- YTHDC1 (YTH N6-methyladenosine RNA binding protein C1)
- ZNF292 (zinc finger protein 292)
- FNIP1 (folliculin interacting protein 1)
- LSM14A (LSM14A mRNA processing body assembly factor)
- MBD5 (methyl-CpG binding domain protein 5)
- SPOPL (speckle type BTB/POZ protein like)
- SMG1 (SMG1 nonsense mediated mRNA decay associated PI3K related kinase)
- NPM1 (nucleophosmin 1)
- PDE8A (phosphodiesterase 8A)
- CTNND1 (catenin delta 1)
- NCKAP1 (NCK associated protein 1)
- MAPK6 (mitogen-activated protein kinase 6)
- CD109 (CD109 molecule)
- USP47 (ubiquitin specific peptidase 47)
- FOXN3 (forkhead box N3)
- WDFY2 (WD repeat and FYVE domain containing 2)
- EFNA1 (ephrin A1)
- PDIA4 (protein disulfide isomerase family A member 4)
- BNIP3L (BCL2 interacting protein 3 like)
- EEF2 (eukaryotic translation elongation factor 2)
- FAM219A (family with sequence similarity 219 member A)
- CFB (complement factor B)
- LAMP2 (lysosome associated membrane protein 2)
- SLC25A5 (solute carrier family 25 member 5)
- SLC35F5 (solute carrier family 35 member F5)
- PFKFB4 (6-phosphofructo-2-kinase/fructose-2,6-biphosphatase 4)
- ZNF395 (zinc finger protein 395)
- ARL6IP1 (ARL6 interacting reticulophagy regulator 1)
- PRELID2 (PRELI domain containing 2)
- RPLP0 (ribosomal protein lateral stalk subunit P0)

Decreased expression (100):
IGF2, SERPINA1, DCBLD2, FN1, MT2A, APOB, PTCHD4, IGFBP1, HSPA5, RPL35A, GPC6, RPS24, NKD1, APOA2, RPL34, RPL23, APOA1, ENAH, FRMD5, FTL, MAP4K4, GPC3, TMSB10, KLHL5, TMEM123,
TIMP1, ITIH2, TCF12, LMCD1, GNAS, TFPI, TPT1, AMBP, A2M, ABTB3, DOCK4, SNTB1, BCL2L1, EPS8, RPS19, FAM107B, RBM39, ABCA1, RPS20, RPL31, LCOR, RRBP1, TGFBI, FNDC3A, SCD,
GNB1, GMDS, ITGB1, ESF1, RNF213, ZBTB20, LPP, RBM33, HSPG2, FUS, TAF1D, RPS6, CAPZB, ANKRD1, STAT1, DIP2B, SMARCC1, OLA1, IGF2BP2, SRGAP1, RPL11, NHSL1, CCND1, HSP90B1, AFF1,
HNRNPA2B1, TPM4, RASA2, LAMA4, ANKRD11, GPHN, AHR, ITGAV, OSBPL3, TNFRSF10B, ZFAND3, RSF1, IER3, DDX46, UBE2E3, FTH1, RPL9, WTAP, CP, RPL28, SIPA1L1, AOPEP, ROCK2, FARP1, BIRC6
